# CRCGN013_HEPG2_24H:N21

Organism: Homo sapiens
Source: Harmonizome dataset Carcinogenome Chemical Perturbation Carcinogenicity Signatures
Set type: small molecule perturbation
Association: gene-small molecule perturbation associations by differential expression of gene following small molecule perturbation
Measurement: gene expression by L1000 assay

acetonitrile 10.1 um perturbation at 24 h in HEPG2 (Carcinogenome)

Increased expression (26):
- NOSIP (nitric oxide synthase interacting protein)
- CIAO3 (cytosolic iron-sulfur assembly component 3)
- STK10 (serine/threonine kinase 10)
- MLLT11 (MLLT11 transcription factor 7 cofactor)
- P4HTM (prolyl 4-hydroxylase, transmembrane)
- GPER1 (G protein-coupled estrogen receptor 1)
- CXCR4 (C-X-C motif chemokine receptor 4)
- AMDHD2 (amidohydrolase domain containing 2)
- HLA-DMA (major histocompatibility complex, class II, DM alpha)
- MAP7 (microtubule associated protein 7)
- MOK (MOK protein kinase)
- IKZF1 (IKAROS family zinc finger 1)
- NUDT9 (nudix hydrolase 9)
- PIP4K2B (phosphatidylinositol-5-phosphate 4-kinase type 2 beta)
- C2CD2 (C2 calcium dependent domain containing 2)
- GSTZ1 (glutathione S-transferase zeta 1)
- ABHD6 (abhydrolase domain containing 6, acylglycerol lipase)
- CCNA1 (cyclin A1)
- SKIC8 (SKI8 subunit of superkiller complex)
- CHAC1 (ChaC glutathione specific gamma-glutamylcyclotransferase 1)
- VGLL4 (vestigial like family member 4)
- UGT2B15 (UDP glucuronosyltransferase family 2 member B15)
- SMIM40 (small integral membrane protein 40)
- HLA-DRA (major histocompatibility complex, class II, DR alpha)
- BAMBI (BMP and activin membrane bound inhibitor)
- DDX42 (DEAD-box helicase 42)

Decreased expression (19):
ADI1, GDF15, CCDC86, CDKN1B, HMGCS1, KDM3A, ITFG1, DNAJA3, PLEKHJ1, ZMIZ1, CAB39, CHMP4B, DUSP14, TXNRD1, RNF167, EGF, OSMR, SOD3, TLE1
